# (+)-chelidonine-1786

Organism: Homo sapiens
Source: Enrichr library Old CMAP
Set type: genes differentially expressed after treatment with a drug or compound
Resource: http://www.broadinstitute.org/cmap/

Up-regulated or higher (100):
SPRY2 POR FTH1 THBS1 AKAP13 NR4A2 SGK1 PLSCR1 ARRB2 CXCR4 HOMER1 CRISPLD2 LDLRAD4 FOXN3 SEC14L1 SATB1 ELK1 DOCK4 ZFP36L2 KDM5A TESK1 SLC12A2 SLAMF1 ELMO2 ISG20
DUSP1 NCOA3 ARL4C IFNGR1 LPL ACSL1 FOS SOD2 SH3BP5 SAMSN1 TPM4 IL1R2 KLF9 CEBPD NAMPT ABHD2 MPHOSPH6 MYL6 SLC16A10 HP1BP3 RBM48 SAP30 PDE4B PER1 AHR
SDC2 CREM PDE3B SLC39A1 NR4A3 RHOB RHOH ADORA3 CPD OPN3 FPR1 FNDC3A GPR183 KYNU KLHL24 SLC26A2 TSC22D3 TMT1A ZBTB16 PTPN22 GPR65 GK CCL20 CSNK1D CTSB
MBNL2 EGLN1 CEP68 OLAH CRYBG1 GYPC ATP1B3 WIPI1 GABARAPL1 MT1HL1 DUSP4 NFKBIA GNLY SAT1 JOSD1 ZC3H7B KIFC1 FLT3 AREG CBLB ETS2 GNA13 ASAH1 FKBP5 BIN1

Down-regulated or lower (100):
S100A9, NMB, TSEN2, SRM, NHP2, SIRT6, DEAF1, TMEM158, EIF4EBP1, LINC00339, PTER, ANKFY1, IMPACT, CD101, TINF2, CETN2, CYTIP, NOC3L, PRDM13, MYC, RPL39L, LIPT1, STC2, VPS39, DPYSL2,
WDR3, CCL4, PUM3, TM7SF2, NUDT1, INPP5F, FCGR1BP, NXT1, HOPX, TIMM8B, PARP16, MRPL40, NUP93, ASAP1-IT1, PCK2, NDST2, TARBP1, LSP1, PPRC1, XDH, FAM114A2, ENO2, PAK1IP1, LOC339047, NPIPA1,
LZTFL1, TRIB3, DPH2, EIF2B3, CA2, COA4, UTP20, IFI16, TUBA1A, TOMM22, ALPK1, RGS13, MON1B, LTB, UPB1, HCAR3, TUBB6, CCL2, TMEM45A, HARS1, LY96, MLST8, HLA-DRB1, RBM15B, TNF,
BYSL, RUVBL1, CBFA2T3, RCL1, MYBBP1A, TUBB4B, NDUFA7, EBNA1BP2, PTH2R, MRPL4, CDC42EP3, IFITM2, CARD9, CX3CR1, PPAN, TRHDE, CHAC1, CRIP1, CISD1, CASD1, RGS2, IL1B, MRTO4, CXCL8, MCM3AP-AS1
